Organism: Rattus norvegicus
Source: Enrichr library DrugMatrix
Set type: genes differentially expressed in rat or human cells and tissues after a compound
Resource: https://ntp.niehs.nih.gov/drugmatrix/

Up-regulated or higher (308):
Tmed7, Bag3, Clp1, Ubl3, Mat2b, Ahcy, Mrpl17, Fmo5, Mphosph8, Tmed9, C1qbp, Mdh2, Ugp2, Hrg, Selenow, Gbe1, Slc38a3, Pnp, Sdcbp, Vegfa, Sert1, Pon2, Zfp598, Tmem205, Cnot10,
Tmem50a, Ca3, Marchf6, Dync1i2, Tmem14c, Rbbp7, Stbd1, Ndufa3, Rpl23, Ccl6, Sephs2, Ran, Ndufa5, Immt, Sec11a, Cops4, Ssx2ip, Ccz1, Ccdc22, Hsbp1, Dnaja2, Nup188, HIAT1, LOC120102456, Cdc50a,
Cdk11bl1, Nupr1, Stard7, F5, Pbld1, Sub1, Rps20, Depp1, Psma2, Cyp1a2, Pfdn5, Cert1, Hp, Gpbp1, Pdia5, Bzw1, Chmp5, LOC690257, Psma4, Nqo1, Apcs, Spcs3, Snx3, Usp18, Mrps7,
Nipsnap3a, Gclm, Itih4, Rmnd5a, Ldhd, Atp6v0b, Akr7a3, Dnpep, Nsun2, Btbd1, Acaa2, Bckdhb, Cyp2c6, Hspa5, Ppa1, Psmd4, Psma6, Anpep, Tsku, Shmt2, Cox7b, Rnase4, Tubb4b, Dennd5a, Actl6a,
Vdac2, Bola1, Btf3, Cox14, Hsd17b2, Ftcd, Ugdh, Bcap31, Larp4b, Fam98a, Gnpnat1, Selenop, Sts, Aif1, Ttc9, Msmo1, Atp5pb, Msrb1, Bud31, Mrpl28, Oas1k, Ankrd13c, Adora3, Smim14, Babam2,
Pxmp4, Abcc2, Ndufb8, HSD3B, Plpbp, Rab5if, Cmbl, Fcf1, Cul3, Actr10, Inmt, Churc1, Dram2, Sod1, Cdo1, Mrps24, Sec23b, Pfdn1, Rars2, Lyplal1, RGD1565157, Aadac, Glyatl2, Erlin1, Pfkfb1,
Psmc2, Eef1b2, Glod5, RGD1564906, Pold4, Npc2, Fth1, Cops2, Acy1, Timm8a1, Srm, Vmp1, Ndufb11, Yars1, Arf4, Gars1, Rpl6, Txn1, Tomm22, Cyb5a, Rbis, Atp5mc3, Trappc13, Rida, Rbp1,
Icam1, Akr1c14, Itpa, Stt3b, Jade1, Tcp1, Gstt3, Psmb7, Ipo7, Tspan12, F10, Urah, Taldo1, Pah, Tm9sf2, Acsl4, C4bpb, Sf3b2, Ppp1cb, Rps11, Akt1, Rps10, Fmo1, Phpt1, Apoa2,
Ptpn21, Psme1, Fbxo9, Snrpel1, Rps19, Dcxr, Chchd3, Ivns1abp, Ltap1, Ip6k1, Cbfb, Popdc2, Hspe1, Rnf128, Bkgd, Sult1e1, Mif, Gys2, Stat3, Tardbp, Cmc1, Nme3, Ptcd3, Xylb, Tmem147,
Ndufb5, Rtcb, Tfrc, Wdr13, Washc3, Cyp2e1, Eif4e, Omd, Aldh6a1, Mcee, Cp, Aldh3a2, Cisd1, Hbs1l, Hadh, C2, Tfam, Dusp11, Clk4, Gsap, Arpin, Creld2, Itih3, Cdv3l1, Tacr1,
Nptxr, Son, Havcr1, Cept1, Serpina3c, Tyrobp, Hacl1, Yipf5, Nr1h4, Tmem256, Gpat4, Idi1, Mbd3, Nlgn2, G0s2, Fabp7, Ppcs, Esd, Skap2, Mrps33, Hnrnpm, Pgcka1, Plpp5, Pacc1, Slc40a1,
Zfand6, Cops9, Rnpc3, Grpel1, Tmem183a, Hmgn1, Cpt1a, Pcbp1, Cib1, Shfl, Hprt1, Tars1, Snw1, Hspa8, Glul, Tm4sf4, Rcl1, Timm10, Nme2, Phb2, Gsta3, Decr1, Echdc2, Mrpl18, Hnrnpk,
Cyp7a1, Ttc19, Auh, Vdac3, Rps6, Ddx50, Bri3, Cyp3a18

Down-regulated or lower (292):
Abca8a, Abcb11, Abcc6, Abhd14b, Acadl, Acads, Acox1, Acox2, Acp2, Acp3, Acsl1, Acta2, Adh1c, Adipor2, Adora1, Adra2b, Adtrp, Agpat2, Agt, Akr1a1, Akr1d1, Alad, Alb, Amacr, Anapc2,
Ang, Apoa1, Apoa5, Apoc1, Apoe, Arf5, Arhgef19, Asgr1, Asgr2, Asic3, Aspg, Tat, Atp5f1d, Atp5mc1, Atp5mc2, Atp5po, Avpr1a, Azgp1, Baat, Bach1, Brd2, Bsg, C3, C4bpa, C9,
Ca5a, Canx, Capn15, Cavin3, Cbr4, Ccs, Cd302, Cd63, Cdh1, Cebpa, Ces1c, Cideb, Cldn3, Clec4f, Clic2, Clu, Col18a1, Comt, Cope, Cox5a, Cpb2, Creg1, Crot, Crym, Csad,
Csrp1, Cth, Ctsc, Cyp2a2, Cyp2c11, Cyp2c22, Cyp3a23-3a1, Cyp4f6, Dio1, Dnajc3, Ebp, Echs1, Eci3, Eef1g, Ehhadh, Emc3, Ephx1, Ephx2, Etfb, Ethe1, Fabp1, Fads1, Fads2, Fah, Fbp1,
Fbxw5, Fcgrt, Fetub, Fgb, Fkbp1a, G6pc1, Gc, Gch1, Gckr, Gdf15, Gemin6, Ghdc, Gjb1, Gnmt, Grhpr, Gsta2, Gstm1, Haao, Hal, Hao2, Hhex, Hif1a, Hmgcs1, Hoga1, Hpn,
Hsd17b6, Hspb3, Iah1, Id2, Id3, Imp3, Insig2, Ivd, Katnbl1, Kcna2, Khk, Kmt2b, Kynu, Lamp2, Lamtor1, Lcat, Ldha, Ldhal1, Lipc, LOC120101643, Lrp1, Luc7l2, Lypla1, Macrod1, Manf,
Maob, Map2k5, Mat1a, Mbl1, Me1, Mgat4b, Mgst1, Mpc1, Mpst, Mst1, Mtarc1, Mtarc2, Myh9, Naxe, Ndufb10, Ndufs7, Ndufv2, Nit2, Nsdhl, Nt5e, Nubp1, Nudt4, Orm1, Osgin1, Otc,
P4hb, Pck1, Pdia3, Pdia4, Pdk1, Peli1, Pemt, Perp, Pgap6, Pgls, Pgrmc1, Pgrmc2, Pigr, Pklr, Plbd2, Plg, Pmpca, Pmvk, Pnrc1, Pc, Pon1, Ppdpf, Ppp1cc, Ppp1r3c, Prdx2,
Prdx4, Proc, Prodh2, Prph, Psmb4, Psmg1, Pts, Pttg1ip, Rab38, Rack1, Rai14, Rarres2, Rbks, Retsat, RGD1561181, RGD1565889, Rnaset2, Rnf10, Rpl10a, Rpl29, Rpl32, Rpl35a, Rpl39, Rps15, Rps17,
Rps3a, Rpsa, Sar1b, Scarb1, Scp2, Sdc2, Sdf2l1, Serpina10, Serpina3m, Serpina3n, Serping1, Sigmar1, Slc10a1, Slc19a2, Slc22a18, Slc22a7, Slc25a10, Slc25a20, Slc25a3, Slc25a30, Slc27a2, Slc37a4, Slc38a4, Slc39a4, Slc66a2,
Smpdl3a, Sparc, Spp2, Sqor, Srd5a1, Srsf5, Ssr3, Stac3, Stard10, Suclg1, Sult1a1, SULT1C1, Sumo3, Swi5, Tbca, Tcea3, Tmbim6, Tmem176a, Tmem53, Tnf, Tnfrsf9, Tnfsf12, Tollip, Tpsb2, Tpt1,
Trappc6a, Tsc22d1, Tst, Ttn, Tuba1b, Txndc15, Ugt2b15, Unc5a, Upb1, Use1, Vkorc1, Vtn, Wbp1l, Ybx1, Yipf1, Ypel3, Zfp36l1

Gene set: Procarbazine-27 mg/kg in Water-Rat-Liver-0.25d
